BRD-A02481876_Importazole_HCT116_6.0_h_60.0_um
Homo sapiens, Harmonizome dataset LINCS L1000 CMAP Signatures of Differentially Expressed Genes for Small Molecules

Set type: small molecule perturbation
Association: gene-small molecule associations by differential expression of gene following small molecule perturbation
Measurement: gene expression by L1000 assay

Increased expression (127):
S100A8, NUPR1, PMAIP1, UTP14A, VIM, BASP1, ASNS, INPP1, CHIC2, S100A9, UFM1, NFKBIA, XBP1, CCNG2, RPL31, C3, SERINC1, PLK2, PLXDC1, DNAJB9, CXCL1, PCK2, CLEC2B, DDIT4, SCGB2A2,
GBP1, KRT23, S100A7, BTG1, SOD2, CD55, GAS1, SLC7A1, CLDN4, ATF3, TF, CLDN3, HSD17B6, CCL19, INHBA, CHAC1, KRT7, CYP1B1, COL15A1, BAMBI, SULF1, ATF4, ADH1B, STK26, MAFB,
1060P11.3, ETS2, CBS, CCN2, PHGDH, ADM, CFB, S100P, LCN2, KLF4, REG1A, FAP, CCN1, DSP, DIO1, DDIT3, HLA-DQA1, GATA3, CD52, SFN, ORM1, ARHGEF2, SERPINB5, GADD45B, GADD45A,
RGS2, SAT1, PERP, S100A12, TYMP, PLAU, SLCO1B3, ASPN, VEGFA, KRT14, R3HDM4, LTF, TNFAIP2, KRT16, LIMCH1, CXCL13, CILP, NRN1, DCN, ANXA3, LUM, SLC3A2, P2RY13, NARS1, EGR2,
EHF, SNAI2, CHI3L1, CEBPG, HBB, TACSTD2, MFAP5, PLOD2, DPT, ADO, KRT17, ADAMTS5, KRT6B, LGALS8, CDKN1A, GREM1, AZGP1, MOCOS, HP, CXCL8, DUSP1, CSTA, TMEM45A, TPD52, MMP12,
CD24, FKBP11

Decreased expression (93):
- NETO2 (neuropilin and tolloid like 2)
- UBE3C (ubiquitin protein ligase E3C)
- BEX1 (brain expressed X-linked 1)
- DENND1B (DENN domain containing 1B)
- PRKCB (protein kinase C beta)
- LPL (lipoprotein lipase)
- UCHL1 (ubiquitin C-terminal hydrolase L1)
- DEFB1 (defensin beta 1)
- PLCB1 (phospholipase C beta 1)
- TRIM24 (tripartite motif containing 24)
- GALNT11 (polypeptide N-acetylgalactosaminyltransferase 11)
- PCOLCE2 (procollagen C-endopeptidase enhancer 2)
- MAGED1 (MAGE family member D1)
- UNC13B (unc-13 homolog B)
- RGS10 (regulator of G protein signaling 10)
- SCGB1A1 (secretoglobin family 1A member 1)
- ALCAM (activated leukocyte cell adhesion molecule)
- CDC42BPA (CDC42 binding protein kinase alpha)
- IMPA2 (inositol monophosphatase 2)
- ADCY9 (adenylate cyclase 9)
- DLK1 (delta like non-canonical Notch ligand 1)
- HOXC6 (homeobox C6)
- FOCAD (focadhesin)
- TUBA1A (tubulin alpha 1a)
- MDFIC (MyoD family inhibitor domain containing)
- LPCAT1 (lysophosphatidylcholine acyltransferase 1)
- PPARG (peroxisome proliferator activated receptor gamma)
- MYO10 (myosin X)
- ARHGAP17 (Rho GTPase activating protein 17)
- MRTFB (myocardin related transcription factor B)
- CEP57 (centrosomal protein 57)
- PLEKHA5 (pleckstrin homology domain containing A5)
- LOC100505650
- TMEM135 (transmembrane protein 135)
- ASCC3 (activating signal cointegrator 1 complex subunit 3)
- ZC3HAV1 (zinc finger CCCH-type containing, antiviral 1)
- MNAT1 (MNAT1 component of CDK activating kinase)
- ACSL3 (acyl-CoA synthetase long chain family member 3)
- CARMIL1 (capping protein regulator and myosin 1 linker 1)
- FZD5 (frizzled class receptor 5)
- LGR4 (leucine rich repeat containing G protein-coupled receptor 4)
- DKK3 (dickkopf Wnt signaling pathway inhibitor 3)
- SFTPA2 (surfactant protein A2)
- SLC16A4 (solute carrier family 16 member 4)
- ADAM10 (ADAM metallopeptidase domain 10)
- COG7 (component of oligomeric golgi complex 7)
- NPTX2 (neuronal pentraxin 2)
- PAPSS2 (3'-phosphoadenosine 5'-phosphosulfate synthase 2)
- AKR1C1 (aldo-keto reductase family 1 member C1)
- BPTF (bromodomain PHD finger transcription factor)
- ADIRF (adipogenesis regulatory factor)
- MDK (midkine)
- AMMECR1 (AMMECR nuclear protein 1)
- EIF5A (eukaryotic translation initiation factor 5A)
- AQP1 (aquaporin 1 (Colton blood group))
- PRSS2 (serine protease 2)
- SORL1 (sortilin related receptor 1)
- NTS (neurotensin)
- FOXJ3 (forkhead box J3)
- FRYL (FRY like transcription coactivator)
- HOXC10 (homeobox C10)
- FGFR3 (fibroblast growth factor receptor 3)
- HMGA2 (high mobility group AT-hook 2)
- PPP2R1B (protein phosphatase 2 scaffold subunit Abeta)
- ECI2 (enoyl-CoA delta isomerase 2)
- COBLL1 (cordon-bleu WH2 repeat protein like 1)
- APP (amyloid beta precursor protein)
- NR2F2 (nuclear receptor subfamily 2 group F member 2)
- TGFBR3 (transforming growth factor beta receptor 3)
- RHOBTB3 (Rho related BTB domain containing 3)
- QPRT (quinolinate phosphoribosyltransferase)
- NDNF (neuron derived neurotrophic factor)
- TIAM1 (TIAM Rac1 associated GEF 1)
- FLRT3 (fibronectin leucine rich transmembrane protein 3)
- IGF2BP2 (insulin like growth factor 2 mRNA binding protein 2)
- SLC47A1 (solute carrier family 47 member 1)
- ABCC4 (ATP binding cassette subfamily C member 4 (PEL blood group))
- DPYSL2 (dihydropyrimidinase like 2)
- NRCAM (neuronal cell adhesion molecule)
- ARFGEF1 (ARF guanine nucleotide exchange factor 1)
- SMAD3 (SMAD family member 3)
- SFTPC (surfactant protein C)
- PHACTR2 (phosphatase and actin regulator 2)
- ABCA3 (ATP binding cassette subfamily A member 3)
- TMEM131 (transmembrane protein 131)
- PGC (progastricsin)
- EPS8 (EGFR pathway substrate 8, signaling adaptor)
- HSPA8 (heat shock protein family A (Hsp70) member 8)
- MAST2 (microtubule associated serine/threonine kinase 2)
- FAT1 (FAT atypical cadherin 1)
- PUDP (pseudouridine 5'-phosphatase)
- PLIN2 (perilipin 2)
- MAOB (monoamine oxidase B)
